Organism: Homo sapiens
Source: Harmonizome dataset LINCS L1000 CMAP Signatures of Differentially Expressed Genes for Small Molecules
Set type: small molecule perturbation
Association: gene-small molecule associations by differential expression of gene following small molecule perturbation
Measurement: gene expression by L1000 assay

Increased expression (124):
MAN1A1, ADGRL4, GAS6, ORM1, ROBO1, PYCARD, PRG2, AP3S1, PDE4A, IGFBP5, FLT1, ADD3, SLCO3A1, STS, ACKR3, SULF1, EPYC, A2M, CDH1, POSTN, COL11A1, LRRC15, CLIC5, ANXA9, DCHS1,
BLNK, BTG3, SEPTIN2, CD38, ANXA4, CD52, CAMK2N1, TMSB15A, PEG10, PDGFRA, COL1A2, DCN, TUSC3, TSPAN7, DDR2, PPP1R3C, SCNN1A, INA, CLC, SLC27A6, NTAN1, SERPINA1, MMP9, ZFPM2, CYP4B1,
DPYSL3, FKBP1B, EIF5A, ITGA4, ST6GALNAC5, NREP, COL3A1, PBX3, HLA-DQB1, PPIB, RGCC, TRIM2, CXADR, ISYNA1, TEK, PTGS1, PLVAP, CHN2, UGP2, VEGFA, SST, XIST, PRKCI, PTGIS, IGFBP2,
GJA1, FARP1, CDH13, ADGRF5, CBS, RCAN2, 1060P11.3, FHL1, CRABP2, HLA-DQA1, PDLIM3, DKK3, RARRES2, THBS2, THY1, HBE1, CADM1, RTN1, EGFL6, RGS16, CCND2, LUM, HMGN4, MUC16, KCNJ2,
MAGEA3, LRRC17, TPGS2, ADA2, MSLN, CD9, SELENOP, ITM2C, GLT8D2, MAGEA6, COL6A3, PRSS16, FILIP1L, SEMA3C, IL1R1, BEX4, HS2ST1, COLEC12, VTCN1, H1-2, CYBRD1, DOK5, SDC2, ACTR2

Decreased expression (240):
PROM1, DEFB1, NUP62, CDCA4, LAT2, KLF10, WIPF2, AURKA, PDGFA, GATA2, KCTD5, RIN2, UBAP2L, TBP, DNMBP, EHD1, RGS2, CDC25A, UTP3, RBM12, PDLIM5, TSKU, MARCKS, CDC25B, FADD,
PHLDA2, UBE2S, KLF2, WASHC4, IMP3, PMEPA1, HOXC6, S100A2, BAG3, RIOX1, EFHD2, COA1, TXLNA, CCNA2, RBM15, ARPC5L, IGFBP6, SETD5, NRIP1, CHPT1, MRPS2, SUV39H1, TSLIG3A, WDR6, CYP1B1,
MEPCE, BTG1, NAMPT, MYO10, DDX24, RUNX3, CST1, PEBP1, AQP3, NUP98, DYRK1A, CALM1, MAPK6, IER2, GCH1, KIF14, LTF, KEAP1, PIK3R1, RNMT, MAP3K4, KAT7, PHLDA1, TFF1, EPHA2,
TJP2, MED1, MAFF, MED13, HES1, TSPYL1, NOAZFP, DKK1, FOXC1, FOXJ3, CEBPB, TGFBR2, ALDH3A1, HMOX1, RPP25, SOX4, MAP2K3, PPIF, SFPQ, SPTBN1, IGFBP4, PLK2, EXOSC4, TGM2, RHOB,
TNC, ADRB2, HSPA1A, CXCL1, PTGES, JADE1, HSPA8, SLC7A1, PDLIM4, SPRR2B, MCL1, INTS5, HEXIM1, TIPARP, DDX39A, GPATCH8, NOSIP, MYC, TUBB2A, FABP5, FOXO3, KIF2C, PHF20, TIMM22, CCNF,
ZC3H4, PNMA1, PATZ1, TM4SF1, NOP56, FOSL1, ATP1B1, SECISBP2L, SACS, BRPF1, NKX3-1, DNAJA1, CTPS1, UGCG, PFKP, NOTCH2, KLK11, AMD1, CHERP, NMB, KRT6B, HSPH1, AHNAK2, DDX52, TNFRSF10B,
TACC1, BIK, EMP3, YRDC, CXCL8, SOX9, KDM2A, DUSP6, TNPO1, IER3, TENT5A, ARF6, CDKN1C, BAZ1A, EIF4B, JMJD6, SORD, SMAD3, SMG8, SFN, DNAJB1, SRGN, GRWD1, CBR3, RAB22A,
DUSP4, LDLR, RPL36AL, NFKBIA, PLK1, MKNK2, RBM14, DUSP7, JADE2, HSPB8, PIP, SERPINB3, SPRR1A, SPRR3, GADD45B, KLF4, HMGCS1, RRS1, TACSTD2, ZNF207, TMEM11, YTHDF1, GMDS, PI3, FASTKD5,
TLE3, YTHDF2, SCAF8, TSC22D2, MRPS30, CEACAM5, ZC3HAV1, NOTCH2NLA, KAT6A, TICAM1, WDR82, TFB2M, S100A7, HSP90AA1, DUSP5, SAR1A, TCN1, SNRK, KAT6B, RRP1B, MAPK1IP1L, ARID1A, PTGER4, AKR1B10, TFPI,
KRT14, EIF5, HSPA2, CDR2, BAG5, AFF1, ITGA6, RAE1, ISG20L2, HOXA10, AMACR, SLC25A44, ADO, ACBD3, TACC3

Gene list: BRD-K70549064_EI-156_PC3_6.0_h_10.0_um
